Organism: Homo sapiens
Source: Enrichr library LINCS L1000 Chem Pert
Set type: genes differentially expressed after treatment with a drug or compound
Resource: https://clue.io/

Up-regulated or higher (100):
ABHD4 ALDOC AMIGO2 AMPD3 ARMCX3 ATF3 BAG3 BHMT2 CAPN3 CCL20 CCL4 CD74 CEMIP CFB CLDN10 COL6A3 CYB5R1 DDIT3 DDIT4 DLK1 DNAJB1 DUSP1 DUSP10 ECHDC2 ELL2
EPHA3 ETNPPL FCER1G FOXD1 FXR1 GADD45A GADD45B GBP1 GBP2 GNAI1 H2BC5 HCLS1 HLA-C HLA-E HMOX1 HPCAL1 HSPA1A HSPA6 HSPB8 ID2 IER5 IFITM1 IL2RG IRF9 JUN
KLHL24 KRT18 LCN2 LYZ MAFF MAGEA12 MAP1LC3B MARCHF6 MBNL2 MERTK MXI1 NCF2 OSER1 PER1 PHGDH PIK3IP1 PLEKHA5 PMAIP1 PSMB8 PSMB9 QPRT RASGRP1 RGS2 RHOB RND3
ROBO1 RRAGD S100P SAT1 SDCBP SECISBP2L SEPTIN6 SIK1 SLC2A3 SOD2 TAPBP TCEAL9 TIMP3 TNFAIP3 TNIP1 TOM1L1 TPP1 TSC22D3 TXNIP TYROBP UBXN7 WDR45 YPEL5 ZFAND5 ZNF91

Down-regulated or lower (113):
ACLY, ADIPOQ, ADIRF, AKR1B10, AKT1, ARPC1B, ASPM, ATAD2, AZGP1, B4GALT5, CA12, CCNA2, CCR2, CD24, CDC20, CDC25A, CDC42, CDK1, CDKN3, CENPF, CENPU, CEP15, CKS1B, CLU, CRIP1,
CRIP2, CYB561, CYB5A, CYCS, DCK, DEGS1, DNAJA3, DTL, EFEMP1, ELOVL1, ELOVL6, EMP2, EPAS1, EZH2, FABP4, FABP5, FGB, FGFR2, FGFR3, GINS1, GPD1L, GRIA2, HADH, HNRNPAB, HOPX,
HPGD, ICMT, IMPA2, JCHAIN, JPT1, KANK1, KDELR2, KLK5, KPNA2, KRT10, KRT14, KRT5, KRT7, LBR, LMNB1, LRIG1, LYPLA1, MALL, MCAM, MCM4, MELK, MYBL1, MYBL2, MYCBP, NCAPG2,
NDUFB2, NDUFB6, NFIB, NPY1R, P4HB, PARP1, PBX1, PCLAF, PCNA, PDE10A, PDE8B, PGRMC1, PITX1, PLK1, PPA1, PPA2, PRKCD, PXMP2, REEP1, RHOA, RPA3, RRM2, RTN1, S100A7, SCGB2A2,
SDC1, SIVA1, SMC4, SRM, ST7, TFDP1, TOP2A, TTC39A, TYMS, UBE2S, VCAN, VTCN1, ZWINT

Set: LJP006 SKBR3 24H-WZ-4-145-10
